Organism: Homo sapiens
Source: Harmonizome dataset Tahoe Therapeutics Tahoe 100M Perturbation Atlas
Set type: drug perturbation
Association: gene-drug perturbation associations by differential expression of gene following drug perturbation
Measurement: gene expression by RNA-seq

Increased expression (100):
COL5A2 DST H1-0 USP9X HDAC9 ZC3HAV1 MYH9 EEF1A1 HNRNPA1 THBS1 RAD21 LAMP2 SEMA3C DYNC2H1 PDGFC NCKAP1 COL3A1 GASK1B KDM3A ACSL3 EPB41L2 DSCAM ZEB2 XPO1 ZNF217
ANXA1 ANKRD33B NPM1 CFL2 STAG2 HBP1 PRELID2 PDIA6 RIGI PCDH18 TM7SF3 ANXA5 USP3 RBM26 ANKRD50 EPHA3 GBE1 PROS1 ELF2 ANLN ELL2 YAP1 SUCO SNX13 CUL4B
LDHA ACTN4 TANC1 PSMD11 PPP1R12A ARF4 MYH10 FNDC3A LRMDA IGF2R NFIB PRKD1 TTK HIVEP2 PSAT1 LRP12 MSN CDK17 ERO1A SCN9A NPTN SEC24D FGFR1OP2 NTM PCBP2
FAR1 RALGAPA1 BAZ1A SUPT5H PTPN11 FER ATL2 HYCC1 BIRC3 EIF4B PAXBP1 ATP2B1 IVNS1ABP MIER1 ATF6 AARS1 MYO6 GJA1 NALF1 PLEKHB2 IFRD1 LRP6 RAB10 ALDH1A1 KCNQ5

Decreased expression (100):
- VIM (vimentin)
- COL11A1 (collagen type XI alpha 1 chain)
- CADM2 (cell adhesion molecule 2)
- TMSB10 (thymosin beta 10)
- PTMA (prothymosin alpha)
- RPS16 (ribosomal protein S16)
- RPS6 (ribosomal protein S6)
- ERBB4 (erb-b2 receptor tyrosine kinase 4)
- IMMP2L (inner mitochondrial membrane peptidase subunit 2)
- RPS8 (ribosomal protein S8)
- MDK (midkine)
- CDH6 (cadherin 6)
- JMJD1C (jumonji domain containing 1C)
- GAPDH (glyceraldehyde-3-phosphate dehydrogenase)
- COL1A2 (collagen type I alpha 2 chain)
- HSPA5 (heat shock protein family A (Hsp70) member 5)
- BACH2 (BACH transcriptional regulator 2)
- LRRC4C (leucine rich repeat containing 4C)
- CTNNA3 (catenin alpha 3)
- GALNTL6 (polypeptide N-acetylgalactosaminyltransferase like 6)
- RPL37A (ribosomal protein L37a)
- MARCKS (myristoylated alanine rich protein kinase C substrate)
- RPL35A (ribosomal protein L35a)
- RPLP1 (ribosomal protein lateral stalk subunit P1)
- SIPA1L3 (signal induced proliferation associated 1 like 3)
- ACTG1 (actin gamma 1)
- PHIP (PHIP subunit of CUL4-Ring ligase complex)
- ADGRV1 (adhesion G protein-coupled receptor V1)
- BMPR2 (bone morphogenetic protein receptor type 2)
- SLIT2 (slit guidance ligand 2)
- TPT1 (tumor protein, translationally-controlled 1)
- ADGRL3 (adhesion G protein-coupled receptor L3)
- PARD3B (par-3 family cell polarity regulator beta)
- HSPB1 (heat shock protein family B (small) member 1)
- GNAS (GNAS complex locus)
- WSB1 (WD repeat and SOCS box containing 1)
- GPC3 (glypican 3)
- SRP54 (signal recognition particle 54)
- HS3ST5 (heparan sulfate-glucosamine 3-sulfotransferase 5)
- SMYD3 (SET and MYND domain containing 3)
- HSP90AA1 (heat shock protein 90 alpha family class A member 1)
- HSP90B1 (heat shock protein 90 beta family member 1)
- PFN1 (profilin 1)
- YWHAB (tyrosine 3-monooxygenase/tryptophan 5-monooxygenase activation protein beta)
- PRTG (protogenin)
- HCN1 (hyperpolarization activated cyclic nucleotide gated potassium channel 1)
- ARL6IP1 (ARL6 interacting reticulophagy regulator 1)
- GULP1 (GULP PTB domain containing engulfment adaptor 1)
- RPL23 (ribosomal protein L23)
- ZFAND3 (zinc finger AN1-type containing 3)
- RPL11 (ribosomal protein L11)
- RPL12 (ribosomal protein L12)
- ISG15 (ISG15 ubiquitin like modifier)
- RPL5 (ribosomal protein L5)
- RPL37 (ribosomal protein L37)
- FTL (ferritin light chain)
- MAP4 (microtubule associated protein 4)
- RPS12 (ribosomal protein S12)
- RPS3 (ribosomal protein S3)
- FBXO17 (F-box protein 17)
- RAPGEF2 (Rap guanine nucleotide exchange factor 2)
- KPNB1 (karyopherin subunit beta 1)
- ROBO1 (roundabout guidance receptor 1)
- NUCKS1 (nuclear casein kinase and cyclin dependent kinase substrate 1)
- LYST (lysosomal trafficking regulator)
- CCDC88A (coiled-coil and HOOK domain protein 88A)
- ITGAV (integrin subunit alpha V)
- TOX (thymocyte selection associated high mobility group box)
- RPL19 (ribosomal protein L19)
- PBX3 (PBX homeobox 3)
- MKLN1 (muskelin 1)
- PEG10 (paternally expressed 10)
- NEBL (nebulette)
- TRIO (trio Rho guanine nucleotide exchange factor)
- PPDPF (pancreatic progenitor cell differentiation and proliferation factor)
- RPLP2 (ribosomal protein lateral stalk subunit P2)
- RERE (arginine-glutamic acid dipeptide repeats)
- TOMM20 (translocase of outer mitochondrial membrane 20)
- KHDRBS1 (KH RNA binding domain containing, signal transduction associated 1)
- RBMS3 (RNA binding motif single stranded interacting protein 3)
- PSMA7 (proteasome 20S subunit alpha 7)
- RAB2A (RAB2A, member RAS oncogene family)
- SNX6 (sorting nexin 6)
- EIF5B (eukaryotic translation initiation factor 5B)
- NACA (nascent polypeptide associated complex subunit alpha)
- RPL31 (ribosomal protein L31)
- TENM3 (teneurin transmembrane protein 3)
- SERBP1 (SERPINE1 mRNA binding protein 1)
- RPS13 (ribosomal protein S13)
- ANKRD12 (ankyrin repeat domain 12)
- RPL36A (ribosomal protein L36a)
- TMSB4X (thymosin beta 4 X-linked)
- CUX1 (cut like homeobox 1)
- CNRIP1 (cannabinoid receptor interacting protein 1)
- TUBA1B (tubulin alpha 1b)
- APOE (apolipoprotein E)
- ATP5F1B (ATP synthase F1 subunit beta)
- NCAM2 (neural cell adhesion molecule 2)
- KMT2E (lysine methyltransferase 2E (inactive))
- WASF2 (WASP family member 2)

Gene list: Posaconazole_NCI-H661
Posaconazole perturbation in NCI-H661 cell line (Tahoe Therapeutics)
